MAFK
Homo sapiens, Harmonizome dataset CM4AI KOLF21J CRISPRi Gene Perturbation Atlas

v-maf avian musculoaponeurotic fibrosarcoma oncogene homolog K. The developmentally regulated expression of the globin genes depends on upstream regulatory elements termed locus control regions (LCRs). LCRs are associated with powerful enhancer activity that is mediated by the transcription factor NFE2 (nuclear factor erythroid-2). NFE2 recognition sites are also present in the gene promoters of 2 heme biosynthetic enzymes, porphobilinogen deaminase (PBGD; MIM 609806) and ferrochelatase (FECH; MIM 612386). NFE2 DNA-binding activity consists of a heterodimer containing an 18-kD Maf protein (MafF, MafG (MIM 602020), or MafK) and p45 (MIM 601490). Both subunits are members of the activator protein-1 superfamily of basic leucine zipper (bZIP) proteins (see MIM 165160). Maf homodimers suppress transcription at NFE2 sites.[supplied by OMIM, Nov 2008] (NCBI Entrez Gene Database, 7975)

Set type: gene perturbation
Association: gene-gene perturbation associations by differential expression of gene A following perturbation of gene B
Measurement: gene expression by RNA-seq

Increased expression (225):
PTCRA, GALP, TWIST1, DHRS9, PRRT3, FGF7, MIP, ALDH8A1, EPHB3, GDF10, ADGRG1, NHLRC4, MAS1, TPPP, ZIC4, HMX3, ATP1A4, MRC1, CREB3L3, ANKRD30A, IRX4, RTN4RL1, NNMT, ZNF705D, CLEC6A,
MSGN1, FETUB, SOAT2, COX8C, TAS1R3, CEACAM20, C7, KIF19, ASCL2, RASAL3, C5orf46, CACNG3, MAGEC3, TAS2R19, LRRC63, SLC30A4, ANGPT4, P2RY6, TAS2R3, GOLGA1, VTN, GJB3, DUXB, PERM1, OR10A3,
PLIN4, TBX18, UNC13C, HORMAD1, ZNF467, FOXA2, NDST4, GRIA2, DIRAS2, DIRAS3, NPIPA3, SHE, CXCL17, CD79A, OR7C1, CLEC5A, TTLL2, CAPN14, KHDC3L, LRRC10B, TMEM71, SPMIP11, RS1, TAL2, FPR2,
GPR21, ZNF98, TRIM10, EXOC1L, SOSTDC1, SLC6A20, LY9, H4C13, NTN5, VXN, AMN, BDKRB2, CCN6, KLK11, CFAP65, EVPLL, MCCD1, PCDHGA3, POU2AF1, MT3, CLEC4D, DND1, SH2D1B, CSF1R, ITGAX,
SLC36A3, RAD9B, CFAP299, UBE2L5, OR52N2, OR52N1, GOLGA8Q, GOLGA8M, VMO1, EVI2A, CCDC197, DRC7, CLEC18B, DNAAF6, KCNA5, MOBP, SPATA4, CALHM3, DNAAF1, PKD2L1, SLC2A5, TECRL, NUTM2A, CYP2C9, LST1,
FITM1, FUT3, TNFSF8, PATE2, KCNJ15, MLC1, APOL4, CHAD, MIOX, TRPM5, OR13A1, MYH1, PLA2G4E, CAMK2B, RNASE11, OTOA, MAP3K13, TPSG1, SMIM23, CXCR6, HHATL, SPANXD, GPX6, CSTA, CT55,
BRDT, GPX5, MYF6, SOHLH1, PNLIPRP2, ARMCX5-GPRASP2, KIF12, TAAR2, ANGPTL4, MORC2, CD109, MAGED4, MMP9, C21orf91, NHSL2, ZNG1F, MANSC4, ADRA2B, TBC1D22A, GSDMD, HARBI1, LPAR5, ABCB5, ZNF446, EXOSC8,
TBCD, GPRC5C, SMG7, DERL1, KCNE2, DDX50, TIMP2, ADM5, ERCC3, PRSS21, SHISA3, LDB3, BIVM, C1orf159, SHARPIN, CCDC85C, ATXN2, SUMF2, PGAP2, WSCD1, MIER2, ZNG1E, GPATCH2L, SUSD5, SAP30BP,
IFT172, OPA1, MATCAP2, RALGPS1, CNDP1, NTNG2, BOLL, SMTNL1, TRPM1, IGFL4, KCTD7, LFNG, FBXL19, ZNF510, MORN4, RABL2B, RNF212, SLC16A3, GNA13, PCDH1, CACNA1I, RDH16, ADCY5, ZNF609, ATP5MJ

Decreased expression (117):
- COG4 (component of oligomeric golgi complex 4)
- SLC24A4 (solute carrier family 24 member 4)
- NGF (nerve growth factor)
- LAIR1 (leukocyte associated immunoglobulin like receptor 1)
- TCL1A (TCL1 family AKT coactivator A)
- ACTL6B (actin like 6B)
- WDR48 (WD repeat domain 48)
- TMEM272 (transmembrane protein 272)
- IL4I1 (interleukin 4 induced 1)
- NIM1K (NIM1 serine/threonine protein kinase)
- TTPA (alpha tocopherol transfer protein)
- DNAH10 (dynein axonemal heavy chain 10)
- CCR3 (C-C motif chemokine receptor 3)
- EBF4 (EBF transcription factor 4)
- FNDC1 (fibronectin type III domain containing 1)
- CXCL1 (C-X-C motif chemokine ligand 1)
- LAMP3 (lysosome associated membrane protein 3)
- TTC36 (tetratricopeptide repeat domain 36)
- CPB2 (carboxypeptidase B2)
- PCDHB10 (protocadherin beta 10)
- IRF8 (interferon regulatory factor 8)
- HRG (histidine rich glycoprotein)
- LKAAEAR1 (LKAAEAR motif containing 1)
- ICAM4 (intercellular adhesion molecule 4 (Landsteiner-Wiener blood group))
- ASCL5 (achaete-scute family bHLH transcription factor 5)
- CRLF2 (cytokine receptor like factor 2)
- NPIPA8 (nuclear pore complex interacting protein family member A8)
- NTSR1 (neurotensin receptor 1)
- SIAH3 (siah E3 ubiquitin protein ligase family member 3)
- SPRR2F (small proline rich protein 2F)
- PCDHAC1 (protocadherin alpha subfamily C, 1)
- CXCL13 (C-X-C motif chemokine ligand 13)
- MESP1 (mesoderm posterior bHLH transcription factor 1)
- EPHA10 (EPH receptor A10)
- CCN3 (cellular communication network factor 3)
- LMX1B (LIM homeobox transcription factor 1 beta)
- SEZ6L (seizure related 6 homolog like)
- SMPD1 (sphingomyelin phosphodiesterase 1)
- C11orf96 (chromosome 11 open reading frame 96)
- OAZ3 (ornithine decarboxylase antizyme 3)
- CAGE1 (cancer antigen 1)
- MYNN (myoneurin)
- TRIM62 (tripartite motif containing 62)
- LGR6 (leucine rich repeat containing G protein-coupled receptor 6)
- ADO (2-aminoethanethiol dioxygenase)
- SOCS2 (suppressor of cytokine signaling 2)
- MPV17L2 (MPV17 mitochondrial inner membrane protein like 2)
- TMEM11 (transmembrane protein 11)
- GDAP2 (ganglioside induced differentiation associated protein 2)
- PPP2R1B (protein phosphatase 2 scaffold subunit Abeta)
- ISCA1 (iron-sulfur cluster assembly 1)
- ANAPC4 (anaphase promoting complex subunit 4)
- LYPD6 (LY6/PLAUR domain containing 6)
- IQCJ (IQ motif containing J)
- PCDHB12 (protocadherin beta 12)
- INHBE (inhibin subunit beta E)
- PEBP4 (phosphatidylethanolamine binding protein 4)
- NTMT2 (N-terminal Xaa-Pro-Lys N-methyltransferase 2)
- SRSF7 (serine and arginine rich splicing factor 7)
- BTBD2 (BTB domain containing 2)
- SOX10 (SRY-box transcription factor 10)
- KPNA7 (karyopherin subunit alpha 7)
- DEAF1 (DEAF1 transcription factor)
- BCAN (brevican)
- SMG8 (SMG8 nonsense mediated mRNA decay factor)
- DZIP1 (DAZ interacting zinc finger protein 1)
- PRAF2 (PRA1 domain family member 2)
- UBE2V1 (ubiquitin conjugating enzyme E2 V1)
- CRYZL2P-SEC16B (CRYZL2P-SEC16B readthrough)
- PRCP (prolylcarboxypeptidase)
- RC3H2 (ring finger and CCCH-type domains 2)
- TRAPPC3 (trafficking protein particle complex subunit 3)
- HSDL1 (hydroxysteroid dehydrogenase like 1)
- ATP5PO (ATP synthase peripheral stalk subunit OSCP)
- PHYHIPL (phytanoyl-CoA 2-hydroxylase interacting protein like)
- LRG1 (leucine rich alpha-2-glycoprotein 1)
- ULK2 (unc-51 like autophagy activating kinase 2)
- SLC67A1 (solute carrier family 67 member 1)
- EFHD2 (EF-hand domain family member D2)
- MYO5C (myosin VC)
- HPGD (15-hydroxyprostaglandin dehydrogenase)
- ZFP28 (ZFP28 zinc finger protein)
- FNDC7 (fibronectin type III domain containing 7)
- TMEM109 (transmembrane protein 109)
- DUT (deoxyuridine triphosphatase)
- DUSP12 (dual specificity phosphatase 12)
- CFAP69 (cilia and flagella associated protein 69)
- SLC10A3 (solute carrier family 10 member 3)
- GTF2IRD1 (GTF2I repeat domain containing 1)
- TRIB3 (tribbles pseudokinase 3)
- PFN1 (profilin 1)
- CNTN5 (contactin 5)
- GGACT (gamma-glutamylamine cyclotransferase)
- TMEM129 (transmembrane protein 129, E3 ubiquitin ligase)
- NR6A1 (nuclear receptor subfamily 6 group A member 1)
- PPID (peptidylprolyl isomerase D)
- SNX3 (sorting nexin 3)
- TMC5 (transmembrane channel like 5)
- TTLL5 (tubulin tyrosine ligase like 5)
- NAPG (NSF attachment protein gamma)
- POLD1 (DNA polymerase delta 1, catalytic subunit)
- CNTLN (centlein)
- NUDT21 (nudix hydrolase 21)
- EHMT2 (euchromatic histone lysine methyltransferase 2)
- PPIF (peptidylprolyl isomerase F)
- ANAPC16 (anaphase promoting complex subunit 16)
- ATXN2L (ataxin 2 like)
- API5 (apoptosis inhibitor 5)
- RAN (RAN, member RAS oncogene family)
- RAMACL (RNA guanine-7 methyltransferase activating subunit like)
- TNS2 (tensin 2)
- B4GALNT3 (beta-1,4-N-acetyl-galactosaminyltransferase 3)
- BRINP3 (BMP/retinoic acid inducible neural specific 3)
- TMEM233 (transmembrane protein 233)
- NME5 (NME/NM23 family member 5)
- TFPI (tissue factor pathway inhibitor)
- GPX7 (glutathione peroxidase 7)
